Gene set: GSE233679 12 V 10 NICOTINAMIDE HUMAN
Species: Homo sapiens
Database: Enrichr library RummaGEO DrugPerturbations 2025
Study: GSE233679
Set type: genes differentially expressed after treatment with a drug or compound
Resource: https://rummageo.com/

Up-regulated or higher (1417):
LRP8, SH2D7, USP51, ANKRD18B, APP, RGMB, STK17A, DAXX, THEMIS2, SOCS5, TMEM88, CACHD1, TTLL11, SPRED2, PREX2, ALAS1, BBS2, GRK5, DCAF12L1, TFEC, MYRIP, NDRG1, NUAK2, EXOC2, ANO5,
ZNF486, EDNRB, VAMP8, TMEM200C, PCDH12, SLC9A9, STARD9, PRDM1, NDP, TBC1D8, DCUN1D3, TM4SF18, ZNF664, HRH2, HMGB3, OPN3, THSD1, RASGRP3, ARHGAP24, LYL1, C1QTNF6, AFAP1L1, PRKAA2, TLR6, MINDY4,
PTPRN2, CCDC149, CRACD, LPCAT4, IGF2BP3, ADGRG1, SOBP, SERP2, BEX4, CTNNAL1, FOXP2, IL31RA, IFITM3, DKK3, ID2, VWA5A, HPCAL1, FAM78A, HOXA2, ENO2, SCARF1, CCND2, SLC7A14, NKX6-1, LEF1,
NPPC, NDNF, THSD7A, SULF2, TBXAS1, COL12A1, FZD1, TENT5A, SPARCL1, BACH2, EML1, DTX4, ANKH, NIBAN1, YPEL2, C4orf46, POPDC3, ZNF385D, PPP2R3A, PRR29, PTPRD, C1orf174, ADGRF5, COLEC12, SLC38A1,
GBX2, CDHR3, DSC3, GPR161, AVPR2, FILIP1, PHGDH, HID1, NPR1, RASAL3, RAPGEF4, AHRR, MLIP, BEX5, MRTFB, WBP4, ITGA5, ZSWIM7, PHLPP1, SLC35E2B, LSAMP, GNG2, AVL9, MLH3, ADAM28,
CXCL2, SLC8A1, RASGRF2, CARD16, IFI44L, CALCRL, FMN2, SPAG5, FOXRED2, FOXF2, MAP2K6, RP1L1, DSN1, TSPAN7, BUB1, IFI16, CCM2L, SHE, PDGFRB, PABIR2, DDX60, SCRN1, DACH2, KLHL3, HS3ST3B1,
ESAM, KIAA0319, TP53RK, STRIP2, IFIT1, P2RY2, PDZRN3, SOX18, ABCF1, GNE, C12orf75, RFX8, LY6K, HOXB3, ZBED1, NRN1, TYRP1, NUDT10, NTN4, NETO2, EMP3, SH2B3, NANOS3, NR1D2, LPAR1,
TBX3, ROBO2, EID1, DNPEP, ATAT1, HEY1, CCDC14, APOL6, USP11, FNIP2, HLA-C, DDR2, SAMD5, HDAC1, DIPK2B, ZSWIM5, C1orf54, POLR3C, VAMP5, PHEX, KDR, HOXB5, SLC12A7, LRATD1, FBXW8,
CD74, CAV1, L3MBTL3, OAF, ST6GAL1, SOX7, SMAD3, SHFL, ETNPPL, SDHA, KCNF1, FAM241A, RUNX3, ALDH7A1, CKB, CYTH1, MEAK7, HOXB4, GMFG, GID8, DHTKD1, FBP1, TMC8, SLC14A1, PHC2,
DIPK2A, CASP1, JAKMIP2, INHBA, CTNNBIP1, OAZ2, VASH1, SPATS2L, HCLS1, DDX60L, ABI3, METAP1, TMEM140, SLC40A1, ACE, HEXB, MRC1, NFATC2, CASP4, TSLIG1, COL27A1, LY6E, OSR1, ARHGAP4, SNCAIP,
C21orf91, H6PD, PALD1, KCNH8, DYSF, AGPAT5, TRIM69, MRGPRF, CD34, CDK2, EYA4, ATP2B4, DUSP4, IDI1, KCNMA1, A2M, CAMKK2, DDAH2, MAMDC2, RAI1, GALP, LAP3, SOD2, ISG15, INSIG1,
HECW2, SNAP25, OLFM2, SFRP2, SLITRK5, TPMT, PRKAG2, ZNF697, CLDN5, WASF2, HOPX, DPEP2, RBMX, ARL4C, INSYN2B, CRABP2, FLG, SNAI2, P2RX4, ARRB2, LPIN2, TLL1, HPS3, MMP12, RNF115,
SLC36A4, SERPINB9, SASH1, MAST4, EFNA1, DCC, CLEC1A, CDIN1, RELL1, ELAPOR2, ITGA1, C1QTNF5, GPR85, ZNF532, ABHD5, TENM3, FAM124B, GABRB1, MMP1, FKBP1A, DYRK3, PPFIBP1, USP13, EREG, SPINK5,
SORD, OAS2, PRXL2A, S100A3, KCNJ2, PIANP, HLA-E, VAT1L, PHLDA1, SH2D3C, WDR91, BMX, PRKRA, MAP3K20, CTSS, PRKCA, SCUBE3, SLC12A6, GBP4, ROBO4, AGAP9, FLT4, SEMA6B, FOXO1, INHBB,
TRIM14, REC8, EVA1A, JAM2, ACKR3, CDC50B, HOXA6, SEMA6D, NEO1, FZD4, SEMA3F, FDFT1, SART3, SNX22, ARGLU1, ARHGEF7, SULT1C4, TMC6, ITGA6, UST, VWCE, USP18, FOXL1, SCN5A, SEMA3B,
NFE2L3, TAF1, TTLL4, KIF21B, PCSK9, KIAA0040, TESK2, CTHRC1, NR5A2, LBR, NUP54, CD55, RFLNB, NPRL3, BST2, ANO1, MDFIC, PDE3A, VSIG10, ARHGAP31, SEMA5A, RALGAPA2, RAPGEF2, LIN54, ZNF217,
LPCAT1, DACH1, SERPINB6, MSMP, CXCL11, CDC25B, TNFRSF10C, PPP1R16B, LRRC55, NLGN1, ASF1A, TNFRSF19, ST13, HERC5, AIF1L, CASP7, DGLUCY, PTN, MB21D2, N4BP1, CD44, PAMR1, CCDC69, IL16, DBNDD2,
FOXF1, CEACAM21, IL13RA1, ARFGEF3, COL15A1, MERTK, MAML3, TMEM273, NLGN4Y, PPP1R15A, NUDT11, TRIM2, STX3, STARD8, ABHD12, PHACTR1, SLC6A15, RHOJ, LRRC37A3, ADAMTS4, NTNG2, NOVA2, NOSTRIN, FRY, RAPGEF3,
NLRC5, SF3B3, TIPE1, APBA1, BATF3, HLX, MEAF6, SQLE, MFNG, PLXNA4, ZNF117, MIS18A, CCDC117, ATXN3, MYD88, STING1, MYO5C, MAB21L2, PAQR8, FST, ACD, CCDC178, CLDN7, TXLNB, PDE4B,
YAP1, TNFRSF1B, GCNT2, TSHZ1, NRARP, PLCG2, GSDMC, HDAC2, PCDH18, TMEM132B, XRRA1, PLAG1, IL7R, NR3C2, BIRC3, LGALS9, ORC6, GDE1, LAPTM5, GIMAP8, PDE7B, CLXN, IL32, DHX57, SDC2,
FCGRT, FAM180A, AK5, LCP2, DENND3, LIMCH1, ZNF449, BDKRB2, ADAMTS2, PDE2A, RABGAP1, S100A6, ABCC9, IDH1, TPX2, MMP10, DUSP6, HOXA7, SNTB1, SNRK, CETN2, PDPR, RDH11, TBX2, NUP107,
ST8SIA4, CCL5, ADAM23, MYLK, DOCK9, NAMPT, ITGA8, SNN, ILRUN, POU2F2, TMEM35A, IPO11, ZNF804A, RNF145, PPY, LGALS1, PGF, CXCL8, NUDT4, PDGFB, DNALI1, FAM124A, F7, ZCCHC2, ATP8A1,
PSME2, LMO2, TRIM21, PKIG, PTPRQ, PPM1F, XIRP2, ITGA10, PIMREG, RFTN2, SMPDL3A, LRRC1, TRPA1, IRF9, ARHGAP27, IFIT3, SHISA3, ARL9, CLDN11, TMEM158, PARP9, FES, F11R, MAPK13, PANK2,
CTTNBP2, ADAT1, EXOC6, PDPK1, HIF1A, MYO10, ZNF22, MMRN1, POLD3, CDH5, LIF, PLEKHG4B, PARP12, MCTP1, DLAT, VHL, HTRA3, SETDB2, FCHSD2, ANGPT2, ELMO1, ZNF512, RNF138, GIMAP6, CPEB2,
IFT57, DUSP22, CXCL5, CMIP, POLE2, APLP2, PLA2G4C, BACE2, PLAUR, TOP1, GUSB, IKZF1, APOBEC3B, ETFBKMT, BEX3, ZNF367, HAS2, HTR7, ANGEL1, MMRN2, CCL14, LDB2, SFMBT2, RBP4, ZMAT1,
ACOT1, MYO1D, KLHL6, DTNA, KALRN, SLC1A1, SHROOM4, MPP3, ARL4D, PCDH7, ITPRIPL1, IL1RAPL1, ABCA3, PREX1, CD93, ITPR3, TMOD2, HOXB7, AP1S2, IL15RA, SYAP1, NLRP1, RNF180, GALNT6, ANO2,
CNRIP1, PKHD1L1, ZNF75D, EDNRA, MAN1C1, MUSK, ENY2, MOB3C, DECR1, SAMD9L, CYB5B, HLA-DRB1, RPF1, GMNN, SMAD1, ADGRA3, CHST12, TRIB1, ARHGAP28, NEURL1B, BMF, SEC14L3, GRID1, CNDP2, ARHGEF6,
ETV4, MFHAS1, STEAP1B, CXCL16, ALDH2, NMI, C1R, LXN, GTF3A, SP100, MEF2C, ENPP1, PCLAF, EGFR, IDO1, CD4, CGNL1, NTAN1, OAS1, TRIM25, EIF2B2, PRKCH, FOLH1, FKBP7, BTN3A3,
ST6GALNAC3, PAQR5, SPATC1L, SIX1, TRNP1, NFKBIA, SIPA1L2, RCBTB1, S1PR1, SCD, EPHB1, HMGCS1, SYT1, PRKG1, ZKSCAN2, RASSF3, ANK1, APOL1, FDPS, RGCC, ACVRL1, NFYA, CFI, FZD7, RTF1,
LAYN, RNF182, TCAF2, PLAU, NDN, SLCO2A1, ADRB2, ARRB1, MSMO1, METTL9, CD40, ABCG2, SFRP1, BIRC2, CORO2B, PTGFR, ARHGEF10L, STAB1, PRPH2, ARMCX2, TUT7, METTL27, SOAT2, PRCP, MTSS1,
CDK15, SCAMP3, SOCS3, CCDC3, ACSS1, NLRC3, TNFSF11, UBA7, GDF5, ATL1, PHF11, TSPYL5, LRRN1, FMNL3, FMN1, MDK, SERPING1, RAPGEF5, MAP2K3, PCDHGC3, CCDC102B, SYNJ2, ADA2, SLF2, CAMTA1,
DUSP10, FABP4, BTG2, VASH2, REEP2, PDE5A, LRRC32, CNKSR3, SPRY4, CD9, RAI14, HIP1, NDUFA6, CDC14A, TIMP3, CHRM2, PIP4K2B, ANKRD40, IL3RA, FMOD, GIMAP4, SLFN5, SAMHD1, GNS, FANCI,
DIAPH2, SEC14L2, TRHDE, TULP3, SKAP2, MCAM, PITPNC1, FYN, RORA, HELZ2, EPB41L5, HERC6, SYT16, PIK3R3, HOXA9, CA4, AMOTL1, CETP, RTTN, PHC1, SATB1, RELB, EFS, SNX9, APOL3,
METAP2, PCSK1, JCAD, PLA1A, HOXA5, NFIL3, LIN7A, TMEM108, SMARCE1, RAB29, PTGER2, PAG1, PON3, CRTAC1, GASK1B, ZNF521, CAPN2, HEXA, RASSF2, CTSL, HOXB6, RNF144B, POTEC, NASP, SAV1,
TMEM163, SOX11, GPC6, CTDSP2, FOXD1, KCTD3, ADAMTSL1, USP44, ACTRT3, OR4K13, BAALC, USP24, ZSCAN2, WSCD1, ADAMTS18, TP53INP2, RICTOR, TSC22D1, NKAIN3, MEIS1, SNRPA1, GPRIN1, CD109, SDR42E1, TMCC3,
GPR37, SMOC1, PCDH17, TRERF1, ARHGAP19, EPHA4, MLPH, MOXD1, EXT1, FAM171B, MSANTD3, INPP5D, CSGALNACT1, ARID5B, ANGPTL2, GBP2, AREG, COL5A3, LRRC70, SLC25A24, ACSL5, PRKAR2B, CRISPLD2, STC1, FRMD4B,
MTUS1, TNFRSF6B, RNF114, HSD11B1, PDIA5, SSBP2, INPP1, TBX5, CLU, CWF19L1, TMEM62, GSTT2, KCNN2, SEPTIN14, NNT, ZNF608, IFI6, ABCC4, MX2, APPL2, SUCLG2, TSPAN18, OCLN, PDE3B, NRBP1,
CMPK2, TMSB15B, WDFY4, PCDHGB7, HMOX1, ABLIM1, RAB3D, MOSMO, MTIF3, GAS2L3, GREM1, UBE2E3, KAZN, UBD, FRMD3, NAV3, PECAM1, GMPR, CYYR1, RND1, TMC7, LGALS3BP, TRPC6, SH3BP5, STAT1,
SYTL2, MARCKSL1, GPRIN3, LURAP1L, PSG4, NDUFA5, MGAT4A, PGAP4, B2M, PSMB9, PLSCR1, UTRN, DUSP5, PPARG, CXCL10, MTMR14, CDH13, TNFSF15, PDE6D, CA8, GTF2H2, CCNJ, ETV7, MAGOHB, SOS1,
NTSR1, PLPP3, CYFIP1, ALDH1A1, RASIP1, PTK2, LAMB3, PRDM16, ADGRL2, DTX3L, PPP2R5A, CRYBG1, PMAIP1, AGPAT4, MYZAP, SDC1, RGS5, NALF1, SCN10A, RAB13, ACSS3, KCNE3, VWF, YEATS4, EPSTI1,
TACC2, DIRAS3, ZSWIM6, ABCC1, PKN1, ARHGAP18, XYLT1, F2R, GLYAT, RAB38, ELOVL4, NPBWR1, RNASE1, LGALS3, VEGFC, SOCS2, ASRGL1, HOXB8, INO80C, FLCN, SLC38A6, HTRA1, PTPRCAP, UBE2L6, CNOT9,
EEPD1, IFI44, CPT1C, TIE1, CPNE1, HDAC9, RNF149, IRF6, PLPPR4, OAS3, ESM1, FOXP1, CSF2RB, LTBP1, IGFBP6, GFPT2, SMPDL3B, LAMA4, GALNT18, LHX6, NHSL2, MALL, ADM5, PBK, IFT122,
SYNE3, SLC15A3, GIMAP2, MAP4K4, NSD2, PDP2, MAN1A1, ZNF436, EIF2AK2, ABTB3, TEF, ELFN2, SOX5, PALMD, ADSS2, RTN4, SLC43A3, RFX3, ABCB5, EPB41L4A, FLRT3, C1orf115, SCML1, DCHS1, HHEX,
CASP10, HS2ST1, ACTG2, ERC1, RGS3, DLL4, AFF3, ARHGEF2, SLC25A28, TSPAN15, CCL8, PRSS12, TBX1, PDZD2, ADCY4, PRTFDC1, SLITRK2, FABP5, MXRA5, DCAF5, TUSC3, ENTPD1, SCN8A, CORIN, PLCB1,
MMD, ANKRD13A, UACA, MARCHF8, IFI35, ICA1, DYNC2H1, IFI27, EMP2, ACER2, PTPRE, IFIT5, WIPI2, MAP4K2, GLUL, BTG1, SPOCD1, ZEB2, STEAP1, WWC1, CASP8, MTHFD2L, NMT2, RAP1A, PIGT,
IFIH1, DEPP1, SGIP1, SHCBP1L, SERPINB8, ARHGEF15, ETV1, LEPROT, CCZ1B, SCHIP1, LSM2, FAM107B, ADAMTS9, NOTCH3, LYVE1, HOXA10, LRRC17, PTP4A3, TJP2, SVIL, IRAK2, UPP1, SSTR1, TBC1D9, SV2A,
DAB2IP, MASTL, ZNF366, ERAP1, OCA2, APOBEC3D, PLEKHG4, PFN2, ANKRD33B, STK32B, LRRC36, ATP11A, EMP1, INKA2, NRK, PLIN2, DZIP1, TDRD10, PIK3CG, AP3M2, STEAP2, MAGEH1, STMN1, BTN3A2, SNCA,
CD82, AMPD3, CRYL1, SPTLC2, PFKFB4, RCN1, WNT5A, VEZF1, CAVIN2, WDR19, SPTBN2, HOXA1, SETBP1, CAMK2D, CDCP1, RGS7BP, LZTS1, PCDH1, GJD3, RNF213, UNC5D, STEAP3, CSRP2, SRGAP2, SH3BGRL2,
DPF3, RASL12, PAX9, CHST15, PRKCSH, ICAM2, NEK3, TUB, WLS, PRDM6, CTSB, TP53BP1, PLCB2, SH3RF3, STAT2, TCF7L2, LMO4, MEX3A, ASIC2, TRIM6-TRIM34, SERPINB7, LAMC1, UBE2E1, NIPSNAP2, RAB3B,
BATF2, BCL11B, GNA14, RAPGEF1, RNF152, TSPAN12, TNFSF10, HOXA4, OXSR1, SOCS6, SH3BP2, ASB9, HLA-A, PSME1, EXOC3L1, IFITM1, USHBP1, MSTN, GHR, FAM107A, TNFSF18, POPDC1, FAM162B, HOMER2, KITLG,
SLC4A8, MLLT10, QPCT, SPATA13, ERG, N4BP3, CYP21A2, CD68, ARL10, CLEC1B, ECI2, UBE2R2, SYT12, CFDP1, SYNRG, EBF1, FAM24B, TTPAL, SLFN13, CHN1, APLN, GIMAP1, IL33R, PROCR, EHD3,
BIRC5, EMCN, DRD1, FOSL1, FAM13A, TLE4, LIPG, DTWD1, FERMT3, NXN, KCNJ8, FGF5, C14orf132, C1orf216, GSDMD, PPP1R9A, TBC1D30, TNFAIP2, MRPL36, DISC1, CLMP, RPS6KA6, PIK3C2B, LPIN1, CSRNP2,
TGFB3, RAB8B, LRRC8C, COL17A1, YWHAQ, NOTCH4, SLITRK4, MX1, C2CD2, DENND11, DHCR24, FGD5, CSMD3, S100A13, CCDC71L, SMG7, AKAP12, BEND4, NT5E, NCKAP5, EPAS1, SEMA3A, LRFN5, SPNS1, PARP14,
BCL6B, GPATCH11, SANBR, AHR, SPRY2, HLA-B, MTMR4, G0S2, H1-0, BMP2K, CITED2, ROBO1, ZNF880, RELN, SAYSD1, KAT6B, SOX9, PNPLA3, SIX4, MGST3, INTS8, ARRDC3, JAG2, JAK1, C2orf69,
DSCAM, CENPH, LHFPL6, ABLIM3, ITGB1BP1, CFB, GIPC2, SDCBP, DYRK2, TAL1, PYCARD, SFTPD, SIK2, HDAC5, CCL23, PSMB8, HSPA12B, TM4SF1, ATP2B1, TOX, EPB41L4B, CYP27A1, EPB41, GPM6B, MPZL2,
GOLGA6L9, ADAR, PLEKHG1, LRCH2, ACACA, PTGER4, ACSM4, NBPF26, MEIS2, NRG1, PYGB, SLAIN1, FMNL1, RIGI, SLC12A1, GLI3, FBXO5, MAP3K5, CDK11A, ITPRIPL2, NOTCH2NLR, FLT1, IL4I1, GABRA2, TMEFF2,
HMGCR, SHANK2, CLEC14A, ITPRID2, TNNC1, IGFBP2, SHANK3, CYTL1, GIMAP7, PTGR3, XAF1, CARD8, ISCA2, FADS2, CREG2, TGIF2, ZNF3

Down-regulated or lower (1164):
POFUT2 CNTNAP3B PGRMC2 HPS5 PLA2R1 ITGA11 STK38L CMTM3 ANKRD1 FOXS1 PRICKLE2 CLSTN2 IKBIP ADI1 TNNT1 SLC22A15 DPP4 LMCD1 PSD3 MEST HSPA5 PNMA2 ATP2C1 SHMT2 INTS11
TSKS TOR1B CAPNS2 ATG13 RCAN2 ADA GALNT10 IL1B SIX2 ERCC6 EIF3K LFNG TIAM1 UNC13D ISCA1 NFIA CALD1 ASS1 MYL12B LRP6 DKC1 TGOLN2 MTHFD1L MLEC FAM120B
C2CD2L ZFHX3 HOMER2 SEC61A1 MYH10 HOXD3 CMTM4 LTBP3 GUCY1A2 GAREM1 GLRX TSPYL4 RPS6KA2 DCN EZR C1orf198 TRAM2 PLS1 PICALM ADAM12 F2RL1 FAM3C KCNH1 GRIK5 FMNL3
ANGPT1 CCT3 TSPAN14 STK4 LRRC59 MATN2 ITPR2 SULT1E1 GLIPR2 MMP19 ITIH3 PTGS2 SPTAN1 ZNF175 GABPB2 FOXO3 DPH2 SVEP1 OSBPL3 GGT5 AGFG1 ATP2A3 ADAMTSL3 NUAK1 PLEK2
FAM177A1 LYNX1 COLGALT1 RASSF8 PTPN14 RAB3IP GDNF MPZL1 MFAP2 ADPGK MYO1E ZFHX4 SLC22A23 CDK6 PARVA COMTD1 NEK6 ADORA2B TLR4 NDUFAF1 JARID2 CACNG8 PLPP4 HIVEP1 PEAK1
ADAM9 DAW1 ANGPTL4 PLEKHG3 NCSTN MYH4 THBS1 SEC11C NDUFA2 APCDD1L COBLL1 DLG1 ADAMTSL5 CEMIP2 FN1 PIP5K1A SLC7A1 DIP2B SEC14L1 NAAA PEA15 SLC7A5 TXNRD1 ARHGEF10 ADAMTS6
SLAMF7 CERCAM PYGM ZBTB16 APLP1 HSPB7 CPA4 PLK3 KPNA6 ZNF528 PDE12 SEL1L GLIPR1 CMBL RNF41 SLC3A2 ATP13A3 NFATC3 DOK1 UBASH3B GOLGA8B GARS1 MAP1LC3B MOK SULT2B1
PRAG1 APMAP PPP1R13L LRP10 KSR1 GAS6 COL3A1 FAH DOK4 FNBP1 APEH FBXL18 SULT1B1 RGS11 GCNT1 AKTIP GPR150 TOM1 PPFIBP2 RFTN1 COL1A2 TMEM164 SMIM10L1 SLIT3 ALDH1L2
PAPSS2 MINDY2 H3-5 ATP13A2 FOXC1 GJA5 ARHGEF26 LIN28A MBTPS1 SEMA3C METTL2A KRT8 MAML2 ADARB1 LACTB SPECC1 TBX18 UGCG SETD6 ADCY8 TMEM178A ANAPC15 F2RL2 CHST3 CTNNB1
LPXN HCAR2 NEGR1 EIF4G3 TFEB TOP1MT MYH1 SIPA1L1 PTPRJ UNC5C TNS1 THNSL2 CDK14 SHC3 ABCA8 OXA1L GK5 CCDC6 VDR SRPX2 GGCX HEG1 CXADR IFITM10 SMOC2
SERPINE1 KDM1B ST3GAL5 CCDC80 JPT2 SYNE1 KIT NPTXR TNFRSF10B RAB30 KRT17 ENTPD7 CALR PDGFRA NANOG BHLHA15 BPNT1 PTGS1 TNFAIP6 TPBG RIMS1 ADAMTS15 EMB UCK2 BET1
BCL2L13 BGN TNIK IMPDH2 UCHL1 GATA4 SLC20A2 SERTAD4 MAP3K6 DNAJC3 LRRC38 SLC44A1 STK36 CACNA2D1 OXTR CACNA1C PNMA8A CSGALNACT2 GATA3 IRS2 DPH6 JDP2 OPHN1 MGARP ANXA10
ECHDC2 PPP1R3C TIPARP KCTD7 TOM1L1 GADD45B SKIL GPRC5B FSTL1 STAT5B LRP12 DPYSL3 VEPH1 AK4 DNAJA3 SPRING1 SRFBP1 C5orf63 PLIN4 SFXN2 COL5A2 SLC25A21 BICC1 CDC42EP2 TGFBI
BLTP3A RIC1 IFFO2 RHOBTB3 GABBR2 CCDC68 MTCL1 EIF4EBP2 PPP1R14A PACS1 SYNPO SERPINE2 CORO2A LANCL2 HIF3A CCDC85A TENM2 NEK9 SELENOT COL4A1 PHKB EIF2AK4 DSE ZNF106 MOGAT2
TC2N CARD11 PRKAR2A FBN1 MARCHF10 ZDHHC17 CDC42SE1 FBXL13 ARAP2 PRRG1 CCN2 RNF150 TTC7A TRIM62 CORIN NAALADL2 TMEM50A LDHA CYRIB DOK7 SCD5 ITGB8 CAPZB PSTPIP2 RPN1
MYH2 ANKRD50 CLDN1 ACOX3 IFNAR2 ITSN1 RAD23B EXOC6B PTPRK ERAP2 DPM2 SLC22A3 SLC2A1 RBM3 PGK1 SHOX2 NBPF10 SGK1 ANXA6 EIF4H KBTBD8 PGM2L1 NAV1 CNN2 ULK4
PHGDH PPIB TSTD1 SLC1A3 LEPROT DESI2 FBLN2 EPPK1 IGF1R PLAAT3 AARSD1 TGFB2 COL4A2 JMJD4 TAX1BP3 NOP2 CYBRD1 GRAMD2B KLK10 RAC2 HYOU1 AMIGO2 ARCN1 SELENOV ENOX1
ADGRL4 RSPRY1 DCBLD1 UAP1 IGFBP7 NXF3 FBLIM1 MEF2A CLIC4 GATA6 BHLHE40 SCG2 PHYKPL CLCN5 FRMPD4 SOWAHC FNDC3B CNTN1 ACTN1 BCHE PSMB2 TRIM32 VANGL1 CDKN2B BCAS4
LRP5 CNTNAP3 KLHL4 MTDH NRBP2 ISOC1 CADM3 PABPC4 PLA2G4A CAP1 PPFIA1 GXYLT2 NIPA1 MAP1B AHCY CERS6 CEMIP NTM LATS2 ENAH TM2D2 UGGT1 ADAM19 ARHGAP10 EXTL1
PLXDC2 TNFSF12-TNFSF13 MYH13 INSYN1 PVR NPTX2 PRR15 EML4 DNAJB9 MYO18B ALDH1A3 DMD RNPEP PXMP2 TGM2 VIPR1 SUSD1 PIEZO2 MYRF CILP CDH2 PADI2 FUNDC2 MSN VCAN
CNN1 BAIAP2L1 ERFL CIMIP2B MBOAT2 B4GALT1 EDA2R LMO7 DHDH EBF2 HDLBP NOTCH2NLB ASNS RPL27A RNF167 NOX4 EMC1 TNFRSF10D CARMIL1 ARHGDIB EPHA2 CGREF1 MICAL2 GLTP CPEB4
TMPPE LITAF TRPC4 ERI1 DDHD1 OSTM1 TRIM66 LIPH COPG2 PCNX4 SLC16A9 IL1A RASSF7 TPM1 CSRP1 ANKLE2 MAP4K3 CREG1 NQO2 BMP4 DEGS1 MICB WBP1L SLC7A6 STX17
CABLES1 TAGLN NYNRIN CXCL10 ARNT2 ARSK COL4A5 DLC1 FGF13 CCNA1 ACTG1 FUCA1 TRIM58 PDLIM5 FAT1 SEPTIN6 RPL13A GFUS GNB5 AOPEP ITPR1 COL8A2 SIM2 ADCY7 SPANXN3
GRIA3 SMARCA2 NGF PDE1C RECK HAND2 CYB5R1 GJA1 AFAP1 HACD1 ZBTB38 SPINT2 PIP4K2C YWHAG ALDH4A1 SERAC1 FIBIN CELF2 SELENOS MAOA PSAT1 CCL26 KCNK6 PHLDB2 GAMT
LARGE1 CYRIA BLTP2 LRRFIP1 IPO5 SLC25A37 PTTG1IP DAAM1 BEX2 CDK17 SLC39A14 AREL1 MDFI PDE10A HHIP MYL9 GPHN ANTXR1 VMP1 CLMN CPPED1 ARHGEF3 CCDC47 SLC25A15 TSC22D3
CASTOR2 SOX17 MTHFD2 PSMB1 JADE1 STC2 DHRS3 TCF7L2 NEBL TUBA1C PDGFC PCDHB11 KBTBD11 PPME1 ANKRD44 MEGF6 TMEM178B LAMA2 FOXG1 RRAS2 GSPT1 KEL PLAGL1 LASP1 EML2
TAF13 MRC2 SMIM29 TSPAN13 POFUT1 ARHGEF5 MCUB CKAP4 SERPINA5 CES4A CECR2 PSMD2 RBMS1 ENOSF1 CELSR1 IL1R1 LRRC15 NSG1 REXO2 NRP2 VWA1 MYLK2 GSTT2B MRPS7 ACO1
MAB21L1 RPSA2 SLC12A2 AJUBA GLMN FECH PDE4DIP REXO4 SEC14L2 NBPF1 LUZP1 PTGES2 ST6GALNAC1 DNAJB11 TAB2 P2RX5 VPS25 SFRP4 PI4K2A GSTM4 NEK7 TEX2 GFPT1 CDH6 PFKP
PHF10 PLPP5 ANK3 PSPH FSTL3 GPR65 LYPD1 GOLIM4 STXBP6 EDEM1 EXT2 MEDAG PLA2G12A YARS1 CYP4V2 RPL5 GPC4 ALCAM EBNA1BP2 CCL20 SCARB1 GPX7 RHPN2 UNC13B RPS8
KIF26B NIPAL1 KCTD20 CFAP251 NNMT EVI5 HERPUD1 DOCK5 FAM120A IGF2 TFAP2A MRPL52 LAMP2 COL8A1 CPT1A PLXNC1 SLC26A2 MN1 JADE2 KCNT2 SYT14 PLK2 DIAPH3 PLP2 IGSF3
SYT15B ASAP1 ITGB5 ADM2 PTGDS DRP2 ABCB4 ITGA4 ARF4 ULK2 DNASE2 RGS4 ORMDL3 SORT1 LIMA1 GALNT2 ZNF827 NCOA3 STAT3 ADRA1B TTYH2 ADAMTS12 YES1 MAP2K1 KLF5
NRCAM FNBP1L SETD7 TBX20 WNT2B CLIC3 ADAMTS1 PNPLA4 ERLEC1 CITED4 FAT4 TMPRSS4 WT1 SLC35F3 SEMA4F ZNF780B CCNYL1 POGLUT1 TAC4 FLNB LOX CA12 ITGAV NHSL1 NT5DC2
SGMS1 LPCAT2 DDAH1 ATXN1 SIRPA SERINC5 TAGLN2 TMEM87A CCNDBP1 PHACTR2 RASA2 HAPLN1 AIFM2 PNKD PPP3CA PCK2 MOCS3 SLC22A5 SLC22A31 HSF2BP PRSS23 EPB41L1 STIM1 SRGN XBP1
MYADM CD200 SERBP1 LIMS1 LRRK2 RFLNA DSC3 KRT7 USB1 STT3B KRT18 ACOX2 EBF3 CALU TMEM87B EXOSC1 FBN2 POLR3G MXD1 ZNF154 RORA PTGIS COL11A1 DNAJC25 PLSCR3
ST6GAL2 ADGRE5 SVIP TMEM156 MPPE1 KLHL26 PLOD2 FUT8 TFPI2 EPDR1 SLC35G1 ANOS1 GHITM MAP3K7CL MYH9 SMAD7 ZNF850 TUFT1 OCIAD2 SEL1L3 POSTN TK2 SELENOM SLC7A2 GNL3L
DNAJC6 TPM2 ZNF185 LOXL3 TEAD1 SYNPO2 NRXN3 B3GALT2 PAWR PLSCR4 ANXA4 CAPRIN2 MAPRE3 H3-7 IARS1 MAN2A1 ADAMTS10 WNK4 ZXDB LGR4 HOXD8 ABAT RABGGTB FASN AARS1
GRIN2D TFRC OLIG3 UNC5B TCTA ERRFI1 CYP26B1 CENPN SLC19A2 EPS8 DPP9 HIPK1 SULF1 SLC16A3 B3GNT2 ANXA8L1 DGKI CRACR2A SLTM FOXN3 PMEPA1 EEF1G GSTM1 AMFR RAB11FIP1
SGMS2 DAPK1 NPIPB5 MBTPS2 KRT81 MARCHF4 BNC1 GPRC5A EHHADH C5orf46 DSG2 SRPRB ACTA2 ARHGEF7 MYH8 GOLGA3 PEBP1 NOTCH2 NEK11 PAPSS1 HSPB8 BASP1 HEPH TANC2 DERA
APBB2 RPS19BP1 KIRREL1 ASB1 CRYZ DEMA1 AP1S3 PTGFRN GPAT2 ZFAND2A SH2D4A SPOCK1 PAPPA GAB3 FARP2 FBXO32 BDH1 LOC102724428 PCDHA4 HRNR SUMF1 SLC25A4 NANS BDNF PDIA4
MFAP4 OVCH2 PDIA3 NPIPB15 NEDD9 SSR3 THG1L TMEM171 TMEM168 PRR5L BMPR1A RPL9 TRAPPC10 SLC46A3 STT3A MCC ABHD4 BRI3BP CD274 SGCG LNPEP NF2 FBLN5 GABARAPL1 CDH10
SUSD6 ZNF641 SLAMF9 CMKLR2 GULP1 SEC61B SEMA3D FKBP5 SLC38A1 STAMBP EPB41L2 FRS2 EGFLAM DKK1 LTC4S WDR1 GDF6 DCAKD CLPTM1L RBM39 TMEM44 POLR1B MLLT11 RDH14 TULP4
ITGB1 ZMAT3 MFAP5 TYRO3 L3MBTL1 POTEF ASPN POLR1E ENC1 PLEKHA2 CHSY1 UBXN2B URB1 SCNN1A SLC39A6 GABRE EDN1 COL4A4 SWI5 TNFRSF12A STK39 ABI3BP ARHGAP9 CTSZ TP53
TMEM234 PALLD VANGL2 CD58 HOOK2 ZNG1A PCED1B PCDH9 SMAD2 LOC102724560 TMEM106A MMP2 ASL PCDH10 BCL2L14 PDLIM3 CTPS1 PDPN LMX1B SNCG YIPF5 EFNA5 DDB1 IGFBP3 UGT2A1
MFAP3L CLDN14 UXS1 FERMT2 GALC CRIM1 DDX51 ISG20L2 SLC33A1 P4HB SUGCT CFH CCPG1 FRMD6 ITGB3 PLAT NCAM2 ZNF425 FILIP1L SPATS2 PKP2 MYPN EPHB6 TMTC1 PCGF5
ARPC4-TTLL3 GPR158 PTPRU PLXNB3 TRIO SNAI1 ULBP2 SYT8 SLC71A2 PTX3 RUNX1 MMP14 ANXA5 ATF4 TMEM45A NBPF3 DIS3L ADAM10 DFFA FHL2 MSRB3 KIF21A WDR20 TES COL5A1
LAMA4 PRICKLE1 P4HA3 GLG1 PSD4 MYL6 CCDC8 VOPP1 CASTOR1 CD24 ASAP2 ACSL1 IKZF2 KRABD1 PRKCG SPARC POGLUT2 PTPRB CLK4 DDA1 CDH11 EDIL3 DDIT4 MYL12A WWC2
UROS SDSL CLN8 SNX24 NFIB SPTBN1 PLXNB2 UBXN10 ATP10D P4HA1 SH3PXD2A SIRAL2 ZNF334 FGD4
